Organism: Homo sapiens
Source: Harmonizome dataset CMAP Signatures of Differentially Expressed Genes for Small Molecules
Set type: small molecule perturbation
Association: gene-small molecule associations by differential expression of gene following small molecule perturbation
Measurement: gene expression by microarray

Increased expression (100):
ABCC3 ADGRE2 ALDH1L1 ALDOB APOBEC3G APOC4 ARHGAP26 ARTN ASCL1 BAAT BBC3 BMP4 C11orf16 C2CD2L CASR CCDC170 CD6 CEP152 CLEC4M CLTA CLTC CPN2 CSF2 CXCL8 DBNDD1
DDN DST EDIL3 ELOA2 ENTPD7 F7 FGF22 FGFR2 FRMD4A FUBP1 GABRG3 GALR3 GNRHR GPR161 GRM8 GTF2I HOXD10 IGHM IGSF6 IL1RN IL32 INPP4A IQCC IRF4 ITGAX
ITGB1 JAG1 KCNJ3 KCNMB1 KIF1C KLF12 KLK10 KMT2A LAMA2 LIPG LLGL1 MAPK8IP3 MLANA MMP16 MTHFR NEK9 NF1 OPRK1 PBX2 PGK2 PIGQ PLCH2 PLN PLXDC1 PMFBP1
RASGRP2 RBM12B-AS1 RDH8 RGS6 RIF1 RNASEL RPLP2 RRAD SKP2 SLC13A4 SPOCK3 SPTBN1 SS18 ST8SIA4 SUGP1 TGFB2 TMT1A TNIK TNNT3 TP53I11 TRPC1 USP22 WIPI2 XCL1 ZNF391

Decreased expression (98):
- ABCA3 (ATP binding cassette subfamily A member 3)
- ACE (angiotensin I converting enzyme)
- ADAMTS20 (ADAM metallopeptidase with thrombospondin type 1 motif 20)
- AGMAT (agmatinase (putative))
- ANP32A-IT1 (ANP32A intronic transcript 1)
- APH1B (aph-1B gamma-secretase subunit)
- ARHGEF16 (Rho guanine nucleotide exchange factor 16)
- ARL15 (ARF like GTPase 15)
- B4GALNT1 (beta-1,4-N-acetyl-galactosaminyltransferase 1)
- BAGE (B melanoma antigen)
- BAHCC1 (BAH domain and coiled-coil containing 1)
- BTC (betacellulin)
- C1QTNF1 (C1q and TNF related 1)
- CCDC85C (coiled-coil domain containing 85C)
- CD82 (CD82 molecule)
- CDC42BPB (CDC42 binding protein kinase beta)
- CDIP1 (cell death inducing p53 target 1)
- CDKL3 (cyclin dependent kinase like 3)
- CHCHD7 (coiled-coil-helix-coiled-coil-helix domain containing 7)
- CHRNA9 (cholinergic receptor nicotinic alpha 9 subunit)
- CMKLR2 (chemerin chemokine-like receptor 2)
- CNGB3 (cyclic nucleotide gated channel subunit beta 3)
- CNTFR (ciliary neurotrophic factor receptor)
- CPPED1 (calcineurin like phosphoesterase domain containing 1)
- CUZD1 (CUB and zona pellucida like domains 1)
- DENND4A (DENN domain containing 4A)
- DNAJA4 (DnaJ heat shock protein family (Hsp40) member A4)
- DPYS (dihydropyrimidinase)
- DRC4 (dynein regulatory complex subunit 4)
- DUSP8 (dual specificity phosphatase 8)
- EFNB1 (ephrin B1)
- ERN2 (endoplasmic reticulum to nucleus signaling 2)
- EXD3 (exonuclease 3'-5' domain containing 3)
- EYA3 (EYA transcriptional coactivator and phosphatase 3)
- FAAP100 (FA core complex associated protein 100)
- FBXO31 (F-box protein 31)
- FLJ21369
- GABBR1 (gamma-aminobutyric acid type B receptor subunit 1)
- GAN (gigaxonin)
- GLS2 (glutaminase 2)
- GPRASP1 (G protein-coupled receptor associated sorting protein 1)
- GSTCD (glutathione S-transferase C-terminal domain containing)
- H3C7 (H3 clustered histone 7)
- HOXA4 (homeobox A4)
- IBA57 (iron-sulfur cluster assembly factor IBA57)
- IFT140 (intraflagellar transport 140)
- INPPL1 (inositol polyphosphate phosphatase like 1)
- KCNS1 (potassium voltage-gated channel modifier subfamily S member 1)
- KLC2 (kinesin light chain 2)
- KLF1 (KLF transcription factor 1)
- KLF3 (KLF transcription factor 3)
- LINC00260 (long independently transcribed non-coding RNA 260)
- LOC100286895 (cell division cycle 27 homolog pseudogene)
- LOC157562
- LUM (lumican)
- LY6D (lymphocyte antigen 6 family member D)
- LYPD3 (LY6/PLAUR domain containing 3)
- MMP9 (matrix metallopeptidase 9)
- MTA2 (metastasis associated 1 family member 2)
- MYLK (myosin light chain kinase)
- NAA80 (N-alpha-acetyltransferase 80, NatH catalytic subunit)
- NGF (nerve growth factor)
- NOD1 (nucleotide binding oligomerization domain containing 1)
- NPIPB15 (nuclear pore complex interacting protein family member B15)
- NT5DC3 (5'-nucleotidase domain containing 3)
- PAIP2B (poly(A) binding protein interacting protein 2B)
- PCDHGA10 (protocadherin gamma subfamily A, 10)
- PPL (periplakin)
- PREX2 (phosphatidylinositol-3,4,5-trisphosphate dependent Rac exchange factor 2)
- PRR7 (proline rich 7, synaptic)
- RAB40A (RAB40A, member RAS oncogene family)
- RBFOX1 (RNA binding fox-1 homolog 1)
- RFPL3 (ret finger protein like 3)
- RPH3AL (rabphilin 3A like (without C2 domains))
- SEMA4D (semaphorin 4D)
- SETD1A (SET domain containing 1A, histone lysine methyltransferase)
- SIRT6 (sirtuin 6)
- SLC16A6 (solute carrier family 16 member 6)
- SLC34A2 (solute carrier family 34 member 2)
- SLITRK5 (SLIT and NTRK like family member 5)
- SMARCD3 (SWI/SNF related BAF chromatin remodeling complex subunit D3)
- SMR3A (submaxillary gland androgen regulated protein 3A)
- SSTR4 (somatostatin receptor 4)
- ST3GAL5 (ST3 beta-galactoside alpha-2,3-sialyltransferase 5)
- TAB1 (TGF-beta activated kinase 1 (MAP3K7) binding protein 1)
- TASL (TLR adaptor interacting with endolysosomal SLC15A4)
- TBKBP1 (TBK1 binding protein 1)
- THRAP3 (thyroid hormone receptor associated protein 3)
- THRB (thyroid hormone receptor beta)
- TINAGL1 (tubulointerstitial nephritis antigen like 1)
- UNC119 (unc-119 lipid binding chaperone)
- ZDHHC11 (zDHHC palmitoyltransferase 11)
- ZNF253 (zinc finger protein 253)
- ZNF268 (zinc finger protein 268)
- ZNF428 (zinc finger protein 428)
- ZNF549 (zinc finger protein 549)
- ZNF747 (zinc finger protein 747)
- ZNF768 (zinc finger protein 768)

Gene list: moxonidine-4084
